Organism: Homo sapiens
Source: Harmonizome dataset CMAP Signatures of Differentially Expressed Genes for Small Molecules
Set type: small molecule perturbation
Association: gene-small molecule associations by differential expression of gene following small molecule perturbation
Measurement: gene expression by microarray

Increased expression (97):
SLC1A4, DRD2, PHF20, PCDHB3, TCP11L1, SZT2, HYAL3, IFNA10, KATNB1, ITIH5, VEGFB, DST, MCTP1, COL1A1, IFT122, GRIK5, LOC51145, CHRNA10, WDFY3, LHB, RBM19, POFUT1, PITX1, BAZ2A, H4C5,
SLC7A2, CRTC1, NUDT18, GUCY1A2, SIGLEC7, PRKCE, MXD3, KCNG1, HAB1, WWOX, PFDN6, CCL4, CYP17A1, ELOVL2, ZNF747, CPED1, ZBTB22, IGLJ3, ROBO3, FN1, CEACAM1, MAPK10, SUPT6H, HTR2B, CDC42BPA,
FLT4, COL7A1, KCNJ5, RPS14, SLC35G2, PAIP2B, PLK3, MAN2A2, TK2, GAS2, ACP3, DCBLD2, PKNOX2, ARID4B, CDHR2, TM4SF20, ATAD5, SLC20A2, TGM2, CACNG4, KIF13A, SEMA4G, AMN, JHY, TCL6,
APC, CYP1B1, KANK1, H1-4, CA9, CACNA1I, TPMT, FZR1, PATZ1, COL8A1, CYP1A1, SLN, MOCS1, RPS28, PAX7, CACNB1, PLEKHO2, GPR162, SIX1, AMT, ZNF419, KLRF1

Decreased expression (99):
AARSD1, ADGRG2, ARHGEF16, BBS7, C1QTNF3, C21orf91, CASD1, CBX4, CCNL2, CCT6B, CD83, CDR2L, CEP97, CHKB, CLSPN, CLUHP3, CNNM4, COBL, COCH, CPSF7, CRADD, CTNND2, DIP2A, DUSP5, EAF2,
ELOVL4, ELSPBP1, F3, FBXL15, FILIP1L, FURIN, GATB, GPATCH2L, GPX2, GTF3C5, H1-3, H4C4, HECTD3, HIRA, HSPA2, IMPACT, ITPKB, ITPKC, KAT2A, KCNJ3, KLF11, KMT5A, LAMA3, LMO2, LOC202181,
LRP5L, LRRC37A2, LY6D, MAFB, MSL2, MUL1, MYL5, ORAI3, PCDHA9, PKN1, POPDC3, PTCD2, RASA2, REEP4, RFNG, RFTN1, RHPN1-AS1, RIN2, RIPK4, SAMSN1, SCN1B, SIRT6, SKA1, SLC12A9, SLC25A21,
SLC36A1, SLC68A1, SLC6A14, SMIM14, SPACA9, STXBP2, TBL1XR1, TEAD3, TMEM242, TMPRSS3, TMUB2, TNKS2, TRMT2A, TRPC4AP, TSSC4, UAP1L1, UBXN6, UGGT2, VAX2, WDR19, WDR62, ZNF350, ZNF365, ZNF768

Gene set: sulindac-5528
